Gene list: LJP006 MCF10A 24H-HG-6-64-01-3.33
Species: Homo sapiens
Database: Enrichr library LINCS L1000 Chem Pert
Set type: genes differentially expressed after treatment with a drug or compound
Resource: https://clue.io/

Up-regulated or higher (99):
ALDH6A1, LDOC1, RARRES1, STC2, WFDC2, PDZK1IP1, SCNN1A, TP53, SLC1A5, CARS1, AKR1C3, RPS4Y1, IFITM1, PCK2, CRABP2, HMOX1, GUSBP3, NIBAN1, XBP1, ADGRG1, SEMA5A, PHGDH, PYCR1, MTHFD2, ADGRG2,
CYFIP2, CTH, EPRS1, TST, MARS1, ECI1, BNIP3L, PLCB1, PRAF2, NR4A2, CLIC5, MOCOS, NUPR1, SERPINA3, ATF4, CA11, TRIB3, PROM1, WDR45, TWIST1, EIF4EBP1, AKR1C1, RGS2, CFB, CLIC4,
ATP2B1, SNHG32, GDF15, ASNS, SLC7A11, ALDH5A1, FBLN1, YARS1, SLC7A1, VTCN1, SHMT2, CD99, ASS1, TCEA1, COL1A1, GSE1, MME, ESR1, PBX1, PIK3R1, HBB, SYT1, CSTA, APOD, WIPI1,
HLA-E, SULF1, DCN, RNF187, CBS, AKR1C2, EPHX1, IARS1, CD55, GARS1, TSC22D3, TWF2, DEFB1, TCN1, GAS1, CHAC1, CTSD, LTBP3, PSAT1, CFD, AARS1, PIP, GLRX, XPOT

Down-regulated or lower (56):
ADRB2, AKAP12, ALDH1A3, ANXA3, BAZ1A, BMP2, CAV1, CD24, CD59, CDC25A, CDC42, CLU, COTL1, CTSZ, CXCL8, DBF4, DKK1, DLC1, DNAJA1, DUSP5, F3, FGFR3, FOSL1, GBP1, HSP90AA1,
HSPA1A, HSPA8, HSPH1, IGF2BP3, IL1B, LAP3, MALL, MARCKS, MYBL2, MYL9, MYLK, NFIB, NOP56, NRG1, PBX3, POLR1G, PRKD3, PTHLH, PTPRN2, RELB, RHOB, S100A10, SCGB2A2, SERPINE1, SOX9,
SPARCL1, SRI, TAGLN, TSPAN8, TUBB3, TUBB4B
